DC-17-EL33_0.1uM
Homo sapiens, Harmonizome dataset NIBR DRUG-seq U2OS MoA Box Gene Expression Profiles

Dose=0.1uM, 10-Methoxy-2,2,4-trimethyl-5-prop-2-enyl-1,5-dihydrochromeno[3,4-f]quinoline, Glucocorticoid Receptor (GR) Modulators targeting NR3C1 (Novartis, 9906282)

Link: https://pubchem.ncbi.nlm.nih.gov/compound/9906282
Set type: drug perturbation
Association: gene-drug perturbation associations by differential expression of gene following drug perturbation
Measurement: gene expression by RNA-seq

Increased expression (8):
- MYL2 (myosin light chain 2)
- MTHFD1 (methylenetetrahydrofolate dehydrogenase, cyclohydrolase and formyltetrahydrofolate synthetase 1)
- DAD1 (defender against cell death 1)
- KRT14 (keratin 14)
- GNG5 (G protein subunit gamma 5)
- PPDPF (pancreatic progenitor cell differentiation and proliferation factor)
- SSNA1 (SS nuclear autoantigen 1)
- RPL27A (ribosomal protein L27a)

Decreased expression (6):
REST C1QBP LRRC37B CNN3 RPS4X LTA4H
